CPC002 HCC515 6H-anisomycin-10.0
Homo sapiens, Enrichr library LINCS L1000 Chem Pert

Set type: genes differentially expressed after treatment with a drug or compound
Resource: https://clue.io/

Up-regulated or higher (205):
GABRB3, ATP6V0E1, EGFR, PYGL, ELF5, GUF1, RAD50, LOXL3, CPS1-IT1, FUT3, GUCY1B1, SLC35A1, CEP104, PTPRF, REG1CP, ANKRD10, ITPR1, GFAP, CLDN7, FZD8, SOWAHC, CALU, EDEM3, RAC2, AQP8,
ACKR4, HIC2, KIF20A, NABP1, CACNG5, LAMB4, FGF6, NPM1, CPS1, ABLIM1, TAF1A, BAP1, NOS3, SH3BP5, DYSF, ZC3H7B, CACNA1B, ALDH7A1, G3BP1, ECH1, AKR1B1, PKP3, B9D2, DGCR11, BTN2A2,
PPP2R5C, ART1, HNRNPA3, RNF167, MPC2, H2AC11, ANGPTL2, COPZ2, DPM2, ATP6V1F, AMDHD2, PRCP, ARHGAP35, ADRA2A, CSNK2A1, GOLGA2, CACNA1D, SORBS3, ZNF318, GART, PSMA2, ARHGAP33, EDA, UBE2C, TAF1D,
AASS, C11orf71, APOE, RAB3GAP2, H2BC4, FGF5, FMO2, PHKB, GCAT, CA14, HYMAI, FAM174C, AK2, HNRNPAB, CENPF, BCLAF1, ARPC4, ATP2B3, EIF1AX, CHI3L1, HOMER2, MAMLD1, ANKRD36BP2, CLN8, RMC1,
CD44, FRY, GCFC2, GINS2, CCDC22, ATPAF2, EMC7, CFH, AQP1, DSG2, FBXL12, HOXD1, DKK3, LILRA6, CPSF6, FAM149B1, JUN, CCR9, PNP, HNF4G, PWP1, ADCYAP1, C6orf62, ANKRD6, C1orf116,
EGF, GLP2R, PRKAR1A, GGA2, IFNA2, DNAAF2, GTF2E2, RREB1, UBQLN2, SPACA9, CDC14B, ATP1A1, FOXF1, PCK2, CHRNB1, GPC1, SLC26A1, GRTP1, ARPP19, GYPA, TMT1A, FLAD1, CAPN10, HEMK1, ABRAXAS2,
GLRX3, NOX4, PRKAR1B, CHD8, BATF, EN1, UTP14A, ACO2, HCFC2, EHD2, ENPP1, NPC1, BAG4, ATAD3A, HFE, IPO4, ARID5B, CCND2, FZD3, SYK, PCGF2, CERS4, LRPAP1, APOO, EIF4E,
ADAMTS7, TMCO1, GPATCH8, GZMA, CACNG4, NRF1, ZNF91, DUSP5, GALNS, TLCD3A, GREM2, SPAG7, ABCA5, ATXN10, LAP3, GARRE1, MYOZ2, ATP11A, ANKRD17, CTDSP2, CCL25, DHRS7, CDKN1C, CNPY2, AP2S1,
EI24, HOPX, CCDC59, GPR107, ATP6V0E2

Down-regulated or lower (104):
CENPC ZNF783 ZNHIT2 DKC1 BRD3OS CARD10 AJAP1 ZSCAN18 CLEC1B CASKIN2 OR10J1 SRC ZNF79 CRY2 ACAA1 CHN2 ALDOA DENND3 CASP3 VCAN ZNHIT6 C2orf68 SLC29A1 LINC01565 ITSN1
COPS2 OGT RFX1 H2BC8 TIMM22 SERPINB13 BNC2 IL16 EML3 NRIP3 GOSR1 B4GALT7 GABRR2 IL6 EP300 ALDH9A1 INO80B CLUL1 PRMT8 CYP3A4 ANKRD12 PLSCR2 EPS8L2 AGPAT2 CD4
GTF2IRD1 GATA1 SIKE1 MNAT1 ADAM23 ETAA1 ATF4 BMAL1 ZSCAN12 CASC3 ATF7IP NPY4R TLE1 KDR PTPRK TSPAN3 GAS7 CAPN1 GTF3A CUL9 HFE DSP CD81 GNA12 SPINK2
CLN3 PLXNA1 GJB3 ZNHIT3 SLC22A1 RNMT P3H2 CRYBB1 DHRS2 CLEC2B MELK AGGF1 SLC3A2 SSTR3 FZD9 GALNT10 EPOR HHLA1 HAND2 RPL18 ADGRE3 CCN1 CTSE ACTL7A PSG3
CRTC3 ZSCAN2 NAV2 DBR1
